Organism: Homo sapiens
Source: Harmonizome dataset CMAP Signatures of Differentially Expressed Genes for Small Molecules
Set type: small molecule perturbation
Association: gene-small molecule associations by differential expression of gene following small molecule perturbation
Measurement: gene expression by microarray

Increased expression (100):
- SERPINH1 (serpin family H member 1)
- MLLT11 (MLLT11 transcription factor 7 cofactor)
- BBS9 (Bardet-Biedl syndrome 9)
- HSPH1 (heat shock protein family H (Hsp110) member 1)
- HSPA4L (heat shock protein family A (Hsp70) member 4 like)
- ZNF329 (zinc finger protein 329)
- PER1 (period circadian regulator 1)
- SLC7A11 (solute carrier family 7 member 11)
- NUMA1 (nuclear mitotic apparatus protein 1)
- SWAP70 (switching B cell complex subunit SWAP70)
- SLC35C1 (solute carrier family 35 member C1)
- MAPK7 (mitogen-activated protein kinase 7)
- IRS2 (insulin receptor substrate 2)
- ZNF165 (zinc finger protein 165)
- NAP1L2 (nucleosome assembly protein 1 like 2)
- HOXC10 (homeobox C10)
- KATNB1 (katanin regulatory subunit B1)
- DNAJA1 (DnaJ heat shock protein family (Hsp40) member A1)
- KMT2A (lysine methyltransferase 2A)
- PPP3R1 (protein phosphatase 3 regulatory subunit B, alpha)
- DNAJB1 (DnaJ heat shock protein family (Hsp40) member B1)
- CHORDC1 (cysteine and histidine rich domain containing 1)
- MAPT (microtubule associated protein tau)
- ADM (adrenomedullin)
- HSP90B1 (heat shock protein 90 beta family member 1)
- SEL1L (SEL1L adaptor subunit of SYVN1 ubiquitin ligase)
- FAM110B (family with sequence similarity 110 member B)
- LILRB3 (leukocyte immunoglobulin like receptor B3)
- OSGIN1 (oxidative stress induced growth inhibitor 1)
- P4HA2 (prolyl 4-hydroxylase subunit alpha 2)
- HSPA1A (heat shock protein family A (Hsp70) member 1A)
- INKA2 (inka box actin regulator 2)
- CSRP2 (cysteine and glycine rich protein 2)
- GLYR1 (glyoxylate reductase 1 homolog)
- HOXB5 (homeobox B5)
- PDE4DIP (phosphodiesterase 4D interacting protein)
- BCAS1 (brain enriched myelin associated protein 1)
- HSPA6 (heat shock protein family A (Hsp70) member 6)
- MED16 (mediator complex subunit 16)
- VPS39 (VPS39 subunit of HOPS complex)
- TMEM53 (transmembrane protein 53)
- RGS2 (regulator of G protein signaling 2)
- ADARB1 (adenosine deaminase RNA specific B1)
- RFPL3 (ret finger protein like 3)
- RABGGTB (Rab geranylgeranyltransferase subunit beta)
- DHRS2 (dehydrogenase/reductase 2)
- FZD7 (frizzled class receptor 7)
- RFPL2 (ret finger protein like 2)
- HERPUD1 (homocysteine inducible ER protein with ubiquitin like domain 1)
- OSBPL1A (oxysterol binding protein like 1A)
- ZC3HAV1 (zinc finger CCCH-type containing, antiviral 1)
- EIF2S2 (eukaryotic translation initiation factor 2 subunit beta)
- CREB3L2 (cAMP responsive element binding protein 3 like 2)
- BMP4 (bone morphogenetic protein 4)
- ADCY7 (adenylate cyclase 7)
- GSK3A (glycogen synthase kinase 3 alpha)
- NEBL (nebulette)
- PRKAR1B (protein kinase cAMP-dependent type I regulatory subunit beta)
- TES (testin LIM domain protein)
- NF2 (NF2, moesin-ezrin-radixin like (MERLIN) tumor suppressor)
- CCNG2 (cyclin G2)
- HMOX1 (heme oxygenase 1)
- QKI (QKI, KH domain containing RNA binding)
- ANG (angiogenin)
- DIP2C (DIP2 acetate--CoA ligase C (putative))
- PLXNA3 (plexin A3)
- LPIN1 (lipin 1)
- ADAM22 (ADAM metallopeptidase domain 22)
- SH3BGR (SH3 domain binding glutamate rich protein)
- COPA (coat protein complex I subunit alpha)
- SIK1 (salt inducible kinase 1)
- TRIM2 (tripartite motif containing 2)
- DNAJB4 (DnaJ heat shock protein family (Hsp40) member B4)
- EFNA3 (ephrin A3)
- SENP6 (SUMO specific peptidase 6)
- MAPKAPK2 (MAPK activated protein kinase 2)
- FAM204A (family with sequence similarity 204 member A)
- TAF9B (TATA-box binding protein associated factor 9b)
- NR3C1 (nuclear receptor subfamily 3 group C member 1)
- ULBP2 (UL16 binding protein 2)
- A4GALT (alpha 1,4-galactosyltransferase (P1PK blood group))
- BST2 (bone marrow stromal cell antigen 2)
- FGFR2 (fibroblast growth factor receptor 2)
- TSPYL2 (TSPY like 2)
- ESR1 (estrogen receptor 1)
- FBXO21 (F-box protein 21)
- WDR1 (WD repeat domain 1)
- CXCR4 (C-X-C motif chemokine receptor 4)
- SLC1A4 (solute carrier family 1 member 4)
- PTP4A3 (protein tyrosine phosphatase 4A3)
- ZNF227 (zinc finger protein 227)
- MAPK14 (mitogen-activated protein kinase 14)
- SEMA4A (semaphorin 4A)
- KIAA0319L (KIAA0319 like)
- DIO2 (iodothyronine deiodinase 2)
- PMCH (pro-melanin concentrating hormone)
- PCOTH (prostate and testis expressed opposite C1QTNF9B and MIPEP)
- CCPG1 (cell cycle progression 1)
- LDLR (low density lipoprotein receptor)
- LGALS9 (galectin 9)

Decreased expression (99):
HIVEP1 ASPSCR1 ST3GAL1 MEX3C RIBC2 CNPY3 URB2 ID1 DHRS11 LGALS3BP EGLN2 ZXDC PUS1 OSGEPL1 XRCC2 UBA3 SPATA2L CSTF3 CDC42EP2 NPY1R TIPARP KLF10 POLR1G TFRC MAP6D1
EGR3 EHHADH PMEPA1 KCTD15 STEEP1 LZTR1 MYC EVL IER2 ACKR3 EPS8L2 CCNE2 MAFB DNAAF2 MNT RRP9 FAM50B FJX1 CHAC1 CEBPA TLCD3A FKBP10 BIK KLC2 ZNF124
PCF11 ZBTB10 SYTL2 NECTIN2 ZNF787 ANKRD36B PODXL TCTA PAM16 UBIAD1 MED22 CTDSP1 ID2 SCO2 ATP13A2 BPGM CDK3 TRAF5 SLC25A32 SETD6 LAMA3 SIDT1 AOPEP NCAM2 FHOD1
P2RY2 RRS1 TMA16 CFD FOXD1 LRFN4 MMACHC GABPA RBM14 SLC25A28 RASSF1 LINC00339 SLC6A14 IFT88 SETMAR SMAD7 PMS1 MBTPS2 DBNDD1 TSEN2 ECD PALS2 PYCR3 PARD6A

Gene list: tanespimycin-6978
